Gene list: P2RY12
Species: Homo sapiens
Database: Harmonizome dataset LINCS L1000 CMAP CRISPR Knockout Consensus Signatures
Description: purinergic receptor P2Y, G-protein coupled, 12. The product of this gene belongs to the family of G-protein coupled receptors. This family has several receptor subtypes with different pharmacological selectivity, which overlaps in some cases, for various adenosine and uridine nucleotides. This receptor is involved in platelet aggregation, and is a potential target for the treatment of thromboembolisms and other clotting disorders. Mutations in this gene are implicated in bleeding disorder, platelet type 8 (BDPLT8). Alternative splicing results in multiple transcript variants of this gene. [provided by RefSeq, Jul 2013] (NCBI Entrez Gene Database, 64805)
Link: https://ncbi.nlm.nih.gov/gene/64805
Set type: gene perturbation
Association: gene-gene associations by differential expression of gene A following perturbation of gene B
Measurement: gene expression by L1000 assay

Increased expression (250):
CXCL12, IFI27, MMP1, ADD3, EIF5A, NRN1, IFI6, SRPX, XIC, ANXA1, MX1, SELL, PHLDA1, TNFSF10, GUSBP3, FABP5, SPARC, PLIN2, IFIT1, EIF2S3, STK10, OAS2, IFI44L, F2R, ALDH1A3,
GPM6B, DNAJA3, NIBAN1, LAMP3, AKAP12, TYRP1, RASSF2, PLAT, PLP1, CFI, GATM, OAS3, CRABP2, MYH10, BHLHE41, CXCL14, ASAP1, MT2A, SERPINB9, OAS1, IFI44, TPBG, IFI16, ISG15, SLC5A6,
UCHL1, TUBB2B, ADO, TCN1, DEFB1, MT1E, RPL36, S100B, THBS2, C7, TCF7, IFIT3, MME, MAGT1, AK4, GTF2H2B, PTPRZ1, SP110, DDX21, ABCA8, PTCH1, GPC4, ADAT1, GNAS, EGR2,
PLSCR4, CA2, SFRP1, TSPAN3, VCL, OPHN1, TACSTD2, GPR137B, TUBB2A, MT1HL1, GJA1, IFITM1, CASP2, CX3CR1, RGS5, ANXA3, ESR1, NPIPB3, MOXD1, SEMA5A, PIP4K2A, CCNG1, XPNPEP1, GALNT6, DHRS3,
PLIN3, SRPX2, SNHG32, ATP8B1, FABP4, MPDZ, MT1H, ALCAM, FXYD3, GYPC, ZNF652, SCUBE2, FA2H, TMEM63A, LAMC2, LHFPL6, FEZ1, TMEM204, BPHL, MRPS16, RGS1, MIA, TMEM255A, ARID4A, ALDH9A1,
TGFBR3, BMP4, LDB2, CD48, MX2, GREM1, KLK10, FUT8, FMO1, RAPGEF5, VIM, RBMS1, LAPTM5, MSN, FXYD5, ERAP2, CYTL1, FSTL1, SLC2A10, TWIST1, MGP, HEY1, TNC, TUBA1A, TRIM22,
ADH1B, BCL2A1, HERC5, SMARCA1, MYO1C, FGF1, IRF7, RPS14P3, CAPN3, ANO1, TFAP2C, LAMA4, MARCKS, GARRE1, ZNF721, RPS27L, CRABP1, PRKCA, MLPH, IGFBP4, LMCD1, GOLGA8H, LEF1, PSMB8, TIMP1,
RPS26, CD53, RPS6KA2, HAL, ZMAT3, EDNRB, CNN3, CRK, HLA-DRB1, PITPNC1, CD93, QKI, GTF2H3, CLIC5, MYBL1, DKK3, ARHGAP15, NSG1, CXCL8, HSPA2, ANXA10, CDH3, SMC1A, HMGA1, GLTP,
ITPKB, PLLP, PMP2, VCAN, KRCC1, ITGB3, ECM1, COL5A2, ZNF160, CEMIP, NT5E, PTK2, KRT5, CEACAM5, PFKFB3, GSTP1, HNRNPL, CNP, LGALS13, MFAP3L, FGF13, SLC1A1, ZCCHC24, KIF5C, PLS3,
BEX4, COX7B, DDX11, FTO, KLK6, CLEC11A, TMEFF1, BEX1, DDB2, SERPINE2, LXN, LPAR1, BDH2, STEAP1, CD200, STK17A, LAMA3, RGS4, STOM, HOXA5, AQP9, S100A7, GSTO1, RGCC, CSRP2

Decreased expression (248):
CXCL9, MAP7, RPS4Y1, SLC38A1, EIF1AY, TNNT1, KDM5D, NUPR1, AKR1C3, CXCL13, SIK1, CXCL11, PCP4, AKR1C2, ASS1, STK26, FTH1, AKR1C1, TRAPPC3, CHKB, IDO1, TIMM22, ACTC1, COQ8A, DDX3Y,
TPSAB1, GNA11, ABCB6, SERPING1, VEGFA, DES, AKAP8, C1QB, BSG, MBOAT7, PLA2G2A, CKM, SDC2, CMAHP, ALDH1A1, NRCAM, PFKM, MAGEA3, SMPDL3A, CAMKK2, E2F2, RBM47, IMPA2, ANGPT1, CHAC1,
GLUL, WT1, CREB1, CXCL10, ADAM9, P3H2, GPX3, ADAMDEC1, CRLF1, TAX1BP3, G6PD, PLCB1, ACTA1, GOLIM4, DPYSL2, ATP2B1, PTGS2, S100A4, AGPAT5, HS2ST1, RAP1GAP2, ASNS, TNNC1, TPD52L1, MYL2,
GRAMD4, TNNC2, SKIC2, TENT4A, SLN, MB, PENK, MARCHF6, NEAT1, FBXO11, KRAS, HACD2, CCL8, HMGB2, FZD5, LPCAT1, MAP3K5, ITPR1, CRYAB, TSPAN7, VCAM1, PHTF2, UGT2B17, TMEM14A, CD9,
ARG2, PCSK1, YBX3, GBP2, FUT9, MYT1L, CCNG2, SLC29A1, NDRG1, CHGB, ATP2A3, CLU, MYH2, TTN, ANKRD36, AMDHD2, C1QA, WTAP, C4BPB, RBFOX1, TARS1, CCDC92, TES, CLEC10A, ARHGAP44,
ODC1, RCHY1, SSX1, SUN1, SCN2A, PDCD6, GLS, EML3, GLOD4, ING3, PHACTR2, MYL1, COXFA4L2, P2RX1, LGR5, AK1, TFEC, GSE1, DGS2, SLC7A5, TUFT1, ATXN10, HIC2, CCL13, DNMT1,
MEST, CGA, AMIGO2, CACNA1A, TMEM158, AGR2, MCTP1, GPNMB, SLC16A6, NOTCH1, SRD5A1, SERPINB8, NADK, AIMP1, KDELR1, HMGN3, ST18, DSC2, AURKA, BTK, DKFZP586I1420, SIX2, RNF19B, NXN, INPP5A,
USP9Y, NFATC3, LIMK2, MBOAT2, SPTAN1, CP, OSR2, LGR4, CERK, FUT1, ADGRE2, PHYH, KLHL41, CTSZ, SCGN, KCTD5, TMEM106C, SUB1, CLGN, NEUROD1, CD7, UBE2S, RGS2, KRT16, ERBB4,
CD1E, GSTT1, MAD2L1, BTBD3, PRUNE1, MAGEB2, CLCA4, CLIP3, CD8A, DIO2, CHST2, AP5M1, KRT19, SSX2IP, SLC4A2, SOCS1, ZBTB35, IGFBP1, E2F8, TAGLN, ME1, PAGE4, SMARCB1, PROCR, PAX6,
RANBP1, LMO3, ZNF331, MAP1A, KYNU, NFATC1, MYC, PTGES2, CBFA2T3, GRIA2, LYZ, CASP7, CREB3L2, ENO3, SHMT2, RTN3, FGL2, EPHB6, DCAF15, NBEA, NDUFA5, DEPTOR, GPR88
